Gene set: LJP006 BT20 3H-CGP-60474-0.37
Species: Homo sapiens
Database: Enrichr library LINCS L1000 Chem Pert
Set type: genes differentially expressed after treatment with a drug or compound
Resource: https://clue.io/

Up-regulated or higher (21):
PLAAT3, ANOS1, COL9A3, UCHL1, CYBB, SERPING1, SORBS3, PTGDS, PAPSS2, ADIRF, COL11A1, P4HA1, RAMP1, COL3A1, SEL1L3, PXDN, LTBP2, FKBP1B, COMP, TMEM45A, SCD

Down-regulated or lower (49):
ADM, APOLD1, AREG, ATF3, BAG5, BAMBI, BEX4, BTG2, CCNE2, CCNF, CDC25A, CDC45, CDKN1B, CEBPD, CXCL14, DNAJB1, EGR3, FZD7, GATA3, GDF15, GEM, GTF2B, HES1, HIC2, HMOX1,
IER2, IER3, IER5, IGHM, IGKV1-5, JCHAIN, JUNB, KLF10, LTF, MAFF, NQO1, NRIP1, PHLDA1, PIK3R1, SCGB1D2, SCGB2A1, SCGB2A2, SLC30A1, TBX3, TFAP2A, TFF3, TIPARP, ZFP36, ZFP36L2
